Screen: Decreased resistance to drug in CH12F3, Olaparib 1.25 µM
Species: Mus musculus
Database: BioGRID ORCS
Description: The authors combined chemical screens using 36 DNA-damaging compounds with targeted CRISPR knockout screens focused on 414 DNA repair genes in the mouse CH12F3 lymphoma cell line.
Cells: CH12F3 (Lymphoma Cell Line)
Setup: Drug Exposure, 12 Days, Olaparib 1.25 µM
Phenotype: response to chemicals
Library: CRISPRn targeted mouse library (Liu, 2020) (CRISPRn, knockout, Cas9)
Format: Pool, negative selection
Genes scored: 566
Analysis: MaGeCK
Hit criterion: Score.1 (p-Value) < 0.05 AND Score.2 (FDR) < 0.05
Study: Liu X (2020), PMID 32355287

Hits (58):
- Mus81 (MUS81 structure-specific endonuclease subunit): p-Value 4.96e-06
- Fancb (Fanconi anemia, complementation group B): p-Value 4.96e-06
- Rnaseh2a (ribonuclease H2, large subunit): p-Value 4.96e-06
- Swi5 (SWI5 recombination repair homolog (yeast)): p-Value 4.96e-06
- Fancm (Fanconi anemia, complementation group M): p-Value 4.96e-06
- Mcm9 (minichromosome maintenance 9 homologous recombination repair factor): p-Value 4.96e-06
- Ube2t (ubiquitin-conjugating enzyme E2T): p-Value 4.96e-06
- Fancd2 (Fanconi anemia, complementation group D2): p-Value 4.96e-06
- Faap100 (Fanconi anemia core complex associated protein 100): p-Value 2.48e-05
- Pold1 (polymerase (DNA directed), delta 1, catalytic subunit): p-Value 2.48e-05
- Fancc (Fanconi anemia, complementation group C): p-Value 2.48e-05
- Lig1 (ligase I, DNA, ATP-dependent): p-Value 3.47e-05
- Polb (polymerase (DNA directed), beta): p-Value 4.47e-05
- Actl6a (actin-like 6A): p-Value 6.45e-05
- Cdca5 (cell division cycle associated 5): p-Value 6.45e-05
- Hinfp (histone H4 transcription factor): p-Value 7.44e-05
- Eme1 (essential meiotic structure-specific endonuclease 1): p-Value 7.44e-05
- Msh2 (mutS homolog 2): p-Value 8.44e-05
- Chaf1b (chromatin assembly factor 1, subunit B): p-Value 9.43e-05
- Ube2a (ubiquitin-conjugating enzyme E2A): p-Value 0.000104
- Rnf168 (ring finger protein 168): p-Value 0.000134
- Xrcc2 (X-ray repair complementing 2): p-Value 0.000134
- Helq (helicase, POLQ-like): p-Value 0.000144
- Mad2l2 (MAD2 mitotic arrest deficient-like 2): p-Value 0.000203
- Ung (uracil DNA glycosylase): p-Value 0.000213
- Paxip1 (PAX interacting (with transcription-activation domain) protein 1): p-Value 0.000223
- Fanci (Fanconi anemia, complementation group I): p-Value 0.000253
- Mcm8 (minichromosome maintenance 8 homologous recombination repair factor): p-Value 0.000263
- STRA13: p-Value 0.000273
- Mdc1 (mediator of DNA damage checkpoint 1): p-Value 0.000422
- Chd1l (chromodomain helicase DNA binding protein 1-like): p-Value 0.000442
- Xrcc1 (X-ray repair complementing 1): p-Value 0.000471
- Pole2 (polymerase (DNA directed), epsilon 2 (p59 subunit)): p-Value 0.000501
- Supt6 (SPT6, histone chaperone and transcription elongation factor): p-Value 0.000541
- Mlh1 (mutL homolog 1): p-Value 0.000591
- Ascc3 (activating signal cointegrator 1 complex subunit 3): p-Value 0.000601
- Fanca (Fanconi anemia, complementation group A): p-Value 0.00061
- Zswim7 (zinc finger SWIM-type containing 7): p-Value 0.00062
- Rfc1 (replication factor C (activator 1) 1): p-Value 0.00064
- Ruvbl1 (RuvB-like AAA ATPase 1): p-Value 0.000759
- Fancg (Fanconi anemia, complementation group G): p-Value 0.000978
- Rad18 (RAD18 E3 ubiquitin protein ligase): p-Value 0.00107
- Pole (polymerase (DNA directed), epsilon): p-Value 0.00112
- Esco2 (establishment of sister chromatid cohesion N-acetyltransferase 2): p-Value 0.00121
- Faap24 (Fanconi anemia core complex associated protein 24): p-Value 0.00144
- Rpl13a (ribosomal protein L13A): p-Value 0.00149
- Spidr (scaffolding protein involved in DNA repair): p-Value 0.00169
- Smarca5 (SNF2 related chromatin remodeling ATPase 5): p-Value 0.0018
- Fancf (Fanconi anemia, complementation group F): p-Value 0.00182
- Cenps (centromere protein S): p-Value 0.00202
- Xrcc5 (X-ray repair complementing 5): p-Value 0.00221
- Atm (ataxia telangiectasia mutated): p-Value 0.00234
- Rbbp8 (retinoblastoma binding protein 8, endonuclease): p-Value 0.00249
- Fancl (Fanconi anemia, complementation group L): p-Value 0.00317
- Hspd1 (heat shock protein 1 (chaperonin)): p-Value 0.00319
- Rad51ap1 (RAD51 associated protein 1): p-Value 0.00383
- Gins4 (GINS complex subunit 4): p-Value 0.00385
- Ppp4r2 (protein phosphatase 4, regulatory subunit 2): p-Value 0.00385
